# IRAK2_knockout_39_GSE10765

Organism: Homo sapiens
Source: Enrichr library Kinase Perturbations from GEO
Set type: genes differentially expressed after knockdown, knockout, mutation or overexpression of the named gene
Resource: http://www.ncbi.nlm.nih.gov/geo/

Up-regulated or higher (300):
ABCB8 ABCC12 ABCG4 AK1 AMER2 ANGPTL8 ANXA4 AP2S1 APEX2 ARL6IP5 ATP2B2 ATP2C2 ATP5MC3 ATP6V1G1 ATP7A AVIL BAG1 BARHL2 BCAS1 BCAT1 BMP6 BOLL BRAT1 BRINP1 BTC
C10orf105 CACNA2D2 CACNB4 CALN1 CANX CAP1 CAPG CARD19 CBLIF CDKL1 CDKL4 CDON CDX2 CEL CES1 CES5A CFAP97D1 CHIA CHMP3 CHMP4B CHMP4C CHRNA4 CHRNE CKM CKS1B
CLEC11A CLXN CNR1 COL11A1 COL5A3 COPZ1 CRB1 CRHR1 CSDC2 CST5 CTR9 CX3CL1 DACH2 DCAF7 DCBLD1 DCLK1 DCTN3 DCUN1D1 DISP2 DISP3 DIXDC1 DNAJB7 DTNA EBF2 EDN3
ELOVL4 EML6 ENTHD1 EPDR1 EPHA1 EPHB2 EQTN ERAL1 ESRRB EVC2 EYA3 F2RL2 FABP6 FAH FAM174B FAM43B FGF5 FIBP FNDC4 FRZB FUT9 FYRD1 GABRA2 GATA2 GHITM
GHRL GOLT1B GP2 GPANK1 GPC6 GPD1 GPER1 GPHA2 GPR4 GPR63 GPX7 GRIN3A GRM7 GSTO2 GTPBP2 GUCA1B HHIP HIF3A HLCS HOXA3 HRH1 HS3ST2 HSPA12A HYAL3 IGSF5
IL17RC IL7 IRX6 ITGB2 JPH4 KCNA1 KCNA6 KCND2 KCND3 KCNF1 KCNH1 KCNJ15 KCNJ3 KCNJ6 KCNMB1 KCNQ2 KCTD15 KIF2C KRT4 KRTDAP LBP LDHA LHFPL4 LHX9 LIAT1
LRRIQ3 LYPD1 LYPLA2 MAP9 MAST1 MFAP2 MMD2 MOBP MPP4 MS4A7 MYH14 MYNN MYZAP NDST3 NDUFA3 NDUFB9 NEK2 NEURL1 NEUROG1 NFATC2IP NKAIN2 NKX2-2 NLGN2 NOL4 NOTCH3
NTAN1 NTNG1 NUDT11 OLAH OLFM3 OOEP OSBP2 OTC PAX6 PAX7 PAX9 PCDH15 PCLO PCSK6 PDLIM1 PDZD9 PEX5L PIP5KL1 PITPNM3 PLAAT1 PLCB2 PMEL POLH PPP1R3C PPP2R1A
PRAP1 PRDM10 PROSER2 PRPF6 PSORS1C2 PTGFR PTP4A2 RAB2A RAB5A RAB9B RABIF RAI2 RANBP17 RARA REEP5 RHBDL2 RIMKLB RIMS2 RIMS4 RNF112 RNF151 RNF181 RNF220 ROR1 RPP25L
RPTN RYR1 S100A4 SACK1H SAPCD1 SCN2A SCTR SCUBE2 SDHC SDR39U1 SEMA3B SEMA5A SEPTIN3 SERPINA12 SFTPC SHBG SKA1 SLC13A4 SLC22A25 SLC22A8 SLC4A1 SLC5A1 SMARCD1 SMOC2 SNRNP25
SNX22 SOX10 SOX21 SOX5 SPINK5 SPOCK2 SSU72 ST14 STAC STARD5 STK31 STOML3 STOX2 SUGP1 SULT1B1 SUPT16H SYN3 SYS1 SYT1 SYT2 TAFA4 TBCC TEX44 TEX46 TFPT
THEM5 THSD4 TMEM117 TMEM171 TMEM200C TMEM234 TMEM247 TOMM7 TPH1 TRABD2B TRPM1 TSN TVP23A TXNDC9 UBQLN2 UQCR10 USF1 UST VPREB1 VSTM2B ZCCHC3 ZER1 ZIC4 ZNF608 ZNF618

Down-regulated or lower (300):
ABCA3, ACIN1, ACP6, ACVR1C, ADAMTS3, ADCY6, ADD1, AJM1, AMN1, ANKFY1, ANKRD17, ARHGAP1, ARHGEF12, ARHGEF25, ARHGEF39, ARHGEF40, ARPC5, ASB16, ASXL2, ATG9B, ATP6V1B1, ATR, AUTS2, AVPR1B, B3GALT2,
BDH1, BLTP1, BRD9, BRINP2, C16orf90, C17orf58, C5orf24, C9orf50, CBL, CCKAR, CCL25, CCNT2, CD2AP, CD47, CDC40, CDK8, CEP152, CEP295, CFAP47, CHD8, CHERP, CHFR, CHKA, CHRNA2, CIB2,
CIMAP1A, CLCN2, CLTC, CMIP, CNNM4, COG4, COPS4, CREBBP, CRLF2, CRYGD, CTLA4, CUBN, CWH43, CYP21A2, CYP3A7, CYP4F2, DCHS1, DDX17, DHX16, DICER1, DNAJB13, DOCK9, DPY19L3, ECRG4, EFCAB12,
EFNA5, EID2, ENHO, EP400, EPB42, EPS15L1, ETV2, FAM184A, FAM193A, FANCA, FCER2, FCMR, FCRLA, FGF7, FUT2, FXYD4, FYTTD1, GADD45GIP1, GCC1, GLB1, GLIPR1L1, GLS, GOLGA2, GPR135, GPR171,
GPR173, GPR26, GRAP, GTF3C2, GYS2, HECW2, HERC4, HLA-DOB, HLA-DQA1, HNF4G, HNRNPUL2, HTATIP2, HYLS1, IKBKB, IKZF3, IL20RA, IPO8, IQSEC2, IQUB, IRAK1, ITCH, KAT6A, KCNIP4, KCTD18, KHDC1L,
KLK3, KMT2E, KNL1, KRT28, LAMA3, LAMC1, LDLRAD4, LEPR, LRRC39, LSAMP, MAB21L4, MAEL, MAGIX, MAP3K10, MAST4, MATCAP2, MATN2, MC3R, MCMBP, MEI1, MEIOB, MEOX2, MFSD6L, MMS19, MON2,
MRE11, MRGPRG, MRM3, MRPS9, MS4A2, MTG2, MYLK, MYSM1, NAA35, NCAM1, NFATC4, NPY, NRXN1, NRXN2, NSD3, NUDCD3, NUS1, NXF1, OCRL, OIP5, ONECUT1, OSBP, OSBPL6, OTOS, OVOL1,
P4HTM, PAK3, PAPPA, PARD3B, PCBP4, PCDH12, PCNX3, PDCD6IP, PDCD7, PDZD2, PDZD4, PEAR1, PGGT1B, PHF12, PIGN, PLEKHG5, PLXNA4, POC5, POLB, PON3, POU3F3, PPFIA2, PPM1J, PRP4K, PRPF39,
PRSS41, PTGER3, PTPRN2, RAB14, RAB8A, RABL6, RACK1, RALGAPB, RALYL, RBM10, RBM12B, RBM41, RELCH, REV1, RIF1, RINT1, RPRD2, RTL5, SAFB, SAMD11, SBF2, SCAF11, SCRN1, SEC16A, SEC62,
SELENOO, SH2B1, SIX4, SLA2, SLC17A2, SLC4A3, SLC6A16, SLC6A8, SMIM13, SNAP25, SNORC, SNRNP70, SPOCK3, SPOPL, SPP2, SPTY2D1, SRCAP, SREK1, SRPK3, SSMEM1, SSR1, ST6GALNAC5, STAG1, STAT3, STRN3,
SUGP2, SUN2, SYNPR, TANGO2, TBC1D23, TCF20, TDRD7, TECTB, TENM3, TMBIM6, TMEFF2, TMEM138, TMEM87A, TNRC18, TOMM34, TPP2, TRIM26, TRIM42, TRIM71, TRIP11, TRPM3, TSC2, TSFM, UBE2I, UBOX5,
UBXN4, UNCX, USP15, USP40, VEZT, VPS13A, VPS33B, VPS54, WASHC4, WNK4, WNT3, WWC2, XRN2, ZC3H11D, ZFAT, ZFP57, ZFYVE27, ZMIZ1, ZNF207, ZNF236, ZNF286A, ZNF436, ZNF445, ZNF653, ZPBP2

Study: GSE10765
